# CPC004 HCC515 6H-rolipram-10.0

Organism: Homo sapiens
Source: Enrichr library LINCS L1000 Chem Pert
Set type: genes differentially expressed after treatment with a drug or compound
Resource: https://clue.io/

Up-regulated or higher (43):
PRLH, HSPG2, ADRB1, TOR1AIP1, WASHC3, NFIB, CARHSP1, ARHGAP22, CCDC85C, KRIT1, CUL9, ZNF783, MACROH2A1, KCNJ16, RASA1, IRS4, BMAL1, ITCH, AURKA, DDR1, MELK, ZNHIT2, CREB1, NFX1, BRAP,
TCF12, GH1, ZNHIT6, PPFIBP2, H4C4, PPIA, TACR1, LDOC1, MAP7, COL4A3, NPDC1, IMPDH1, H2AX, CTBP2, DNAH3, ITGA2B, CDC14A, EED

Down-regulated or lower (40):
- ADGRB1 (adhesion G protein-coupled receptor B1)
- ADRB3 (adrenoceptor beta 3)
- ADSS2 (adenylosuccinate synthase 2)
- AKIRIN2-AS1
- AKR1A1 (aldo-keto reductase family 1 member A1)
- ALB (albumin)
- ANKRA2 (ankyrin repeat family A member 2)
- ATG3 (autophagy related 3)
- BBS7 (Bardet-Biedl syndrome 7)
- BCLAF1 (BCL2 associated transcription factor 1)
- BPESC1 (blepharophimosis, epicanthus inversus and ptosis candidate 1)
- CASP1 (caspase 1)
- CD6 (CD6 molecule)
- CDC42BPA (CDC42 binding protein kinase alpha)
- CGREF1 (cell growth regulator with EF-hand domain 1)
- CH25H (cholesterol 25-hydroxylase)
- CIB2 (calcium and integrin binding family member 2)
- DDR2 (discoidin domain receptor tyrosine kinase 2)
- DENR (density regulated re-initiation and release factor)
- DPT (dermatopontin)
- FASTKD5 (FASTK mitochondrial RNA regulator 5)
- FDPS (farnesyl diphosphate synthase)
- HNRNPDL (heterogeneous nuclear ribonucleoprotein D like)
- HSD17B12 (hydroxysteroid 17-beta dehydrogenase 12)
- IL15 (interleukin 15)
- JAG2 (jagged canonical Notch ligand 2)
- KRTAP9-9 (keratin associated protein 9-9)
- LMAN1 (lectin, mannose binding 1)
- MTMR1 (myotubularin related protein 1)
- NCK2 (NCK adaptor protein 2)
- NTRK2 (neurotrophic receptor tyrosine kinase 2)
- PLEKHH3 (pleckstrin homology, MyTH4 and FERM domain containing H3)
- RAC2 (Rac family small GTPase 2)
- RELB (RELB proto-oncogene, NF-kB subunit)
- RPA3 (replication protein A3)
- RPAIN (RPA interacting protein)
- RPL28 (ribosomal protein L28)
- RUFY2 (RUN and FYVE domain containing 2)
- TIPARP (TCDD inducible poly(ADP-ribose) polymerase)
- TMEM258 (transmembrane protein 258)
